GSE227891 5 V 0 ETHANOL MOUSE
Mus musculus, Enrichr library RummaGEO DrugPerturbations 2025

Study: GSE227891
Set type: genes differentially expressed after treatment with a drug or compound
Resource: https://rummageo.com/

Up-regulated or higher (1403):
Rab36, Tgfb1, Acsf2, Slc46a1, Zfp609, Foxo4, Slc17a5, Mpzl1, Atrnl1, Inha, Rnf167, Fth1, Fgfr1, Man2b1, Dnajb9, Sema6d, Plxna3, Fcgrt, Usp48, Glb1, Sec63, Sox4, Cdk20, Slc9a6, Vldlr,
Crkl, Cul9, Epdr1, Jmjd1c, Clstn1, Clk3, Cpq, Atp8a1, Tyro3, Ptprs, Zfp532, Txndc11, Mbd5, Ermp1, Ralgapb, Bcr, Plxna4, Gpt2, Rhoq, Osmr, Rab11fip4, Ncoa3, P4ha2, Arsk, Plod1,
Rabggtb, Slc38a10, Gak, Arid1b, Lonrf2, Gna13, Letmd1, Traf1, Ggn, Trpm4, Sqor, Sesn3, Pdgfrl, Ptprt, Adamtsl4, Gpr85, Selenop, Ints9, Idua, Rnf217, Cmtm8, Ndp, Kcna2, Ank2, Fyn,
Ube2g1, Mgst1, Rab15, Ubr2, Adgrb1, Tmem59, LOC728392, Reps2, Adcy5, Sik3, Ctdspl, Mlxip, Mier2, Sbk1, Ago4, Sgsh, Slc49a4, Inpp5b, Cdc25b, Plxnd1, Slc12a7, Ttc7b, Brf1, Hebp1, Adss1,
Pomk, Cnnm3, Btbd9, Dtx2, Gaa, Srxn1, Dtx4, Syngr1, Rnf130, Ankrd40, Smad9, Ndrg3, Slc7a4, Eloa, Add2, Ggta1, Madd, Tapbp, Slc35e3, Grk5, Fbln2, Bhlhe40, Pde8b, Atp13a2, Tmcc2,
Rnf150, Man2b2, Zer1, Acvr1b, Csgalnact1, Mycbp2, Cln6, Abcc1, Tmub2, Bbs4, Plpp3, Slc25a51, Paxip1, Klf11, Arrb2, Acsl6, Tas1r3, Lgmn, Asph, Pomgnt2, Cplane1, Phlpp1, Ankrd33b, Kcnd3, Mocos,
Hepacam, Dffb, Mettl27, Sec62, Bicc1, ZNF395, Rdm1, Bivm, KIAA0586, P2ry1, Kank3, Ctdsp2, Hs3st4, Foxj2, Dtx1, Acap3, Layn, Slc12a5, Zscan29, Map3k12, Sema4g, Lzts3, Cyp39a1, Rasgef1a, Rptor,
Gpr75, Rgl1, Rad51d, Josd1, Gpr180, Stat3, Brd10, Dnmbp, Sec61a2, Smarcc2, Chp1, Ypel2, C1ql1, Gnpda2, Slc37a3, Mark2, Arid5a, Sarm1, Cenpb, Zfp46, Crtc3, Pnma8b, Dapk1, Clmn, Fzd6,
Kidins220, Tmem62, Rnf185, Pdgfd, Slc9a1, St6gal1, Rfx5, Galnt7, Maob, Synm, Sned1, Dgcr2, Arhgap32, Ptgr1, Wipf2, Col23a1, Prrg3, Pcmtd2, Slc2a1, Tmco4, Chd5, Pcdh9, Smad1, Ssbp2, Tmem221,
Taf3, Zbtb46, Abcc3, Ext2, Sh3bgrl2, Cd1d1, Slc44a1, Trnp1, Otud7b, Slc16a9, Hs6st1, Rtn1, Foxo3, Tlk1, Man2a2, Ttc3, Dram2, Tshz1, Aqp4, Smyd3, Jak3, Cnnm2, Pgm2l1, Rhog, Mipol1,
Mgme1, Chst12, Hspa2, Rps27a, Pdia3, Camk1d, Scml4, Crebl2, Cnppd1, Rundc3a, Rapgef5, Sort1, Wdr24, Kcnh3, Nr2f1, Gpr107, Pcdhgc3, Cracdl, Pygo1, Ccdc120, Tmem132b, Fbln1, Slc25a30, Spp1, Ccdc127,
Slc3a2, Zcchc18, Cspg5, Ptgr3, Leng8, Dact2, Trim7, Bbs1, Tpcn1, Rab11fip3, Pidd1, Mtf1, Megf9, Tnfrsf19, Mms19, Fbxo21, Slc16a6, Syt3, Accs, Nkain2, Ypel3, Lhfpl4, Fam234a, Bcorl1, Lzts2,
Slc26a11, Lpin2, Il4ra, Tmem151a, ZNF236, Entpd5, Clip3, Nsd1, Boc, Hhipl1, Ubn1, Cdon, D2hgdh, Fbxl16, Egfl7, Pnrc2, Samd12, Gclc, Lzic, Agap3, Usp3, Tmem47, Ankrd17, Mmp28, Sparcl1,
Ralbp1, Dgka, Snx14, Trim41, Ptpn3, Abcd4, C2cd5, Kansl1, Trim37, Rtn3, Grid1, Rgs12, Psap, Atf7, Dnm1, Nrdc, N4bp2l1, Os9, Ptprn, Atg2b, Tkfc, Bcl2l11, Phkg1, Sesn1, Hid1,
2510039O18Rik, Adck2, Atxn1l, Irx3, Ankhd1, Tmem117, Tmem44, Lamp2, Crybb3, Nfasc, Fgd1, Maml2, B4gat1, Smad4, Hbp1, Maoa, Lmo2, Ephx1, Bbs9, Col4a5, Prpsap2, Tbc1d31, Nktr, Gapvd1, Mbtps1,
Id2, Brsk2, Ap3m2, Ina, Syngr3, Capn5, Tspan33, Klk14, Fam171b, Atg13, Tmem175, Clcn6, Ocel1, Gpatch8, Spopl, Manba, Esd, Grik5, Ilrun, Ncoa6, Bcan, Serinc1, Mogs, Slc16a2, Tnfrsf1b,
Scap, Fam181b, Mdfi, Mfsd6, Cmip, Map3k10, Ppm1f, Fam234b, Rnf125, Ncan, Crot, Adgrl1, Kbtbd11, Inppl1, Ap5s1, Abcg4, Spart, Egfr, Brd3, Msl2, Ednrb, Daglb, Kcnab1, Myorg, Ntm,
Cdh13, Mtmr3, Gpc1, Golm1, Fmn2, Ccdc80, Nfix, Clstn2, Wls, Slc6a17, Arhgap44, Ptk7, Tle4, Slc16a1, Plxnb2, Ide, Shc1, Slc39a3, Marchf8, Ttc17, Mfsd11, Heatr6, Xpo6, Slc38a3, ZNF251,
Slc46a3, Fhip1a, Ankrd13d, Pex6, Panx1, Tbc1d16, Psme4, Cybb, Aoc2, Gli3, Snrk, Kcnc3, Lrrc1, Syp, Ttc28, Iqce, Eogt, Skap2, Kcnt1, Tnrc6a, Slc18b1, Fam220a, Ptprf, Agtrap, Mta3,
Dtnb, Oxsr1, Xpo7, Edem2, Rpap2, Tacc2, Slc68a1, Setbp1, Jag2, Dhcr7, Itpripl1, Fbxo32, Cacna1c, Cachd1, Ttc7, Mier1, Syn1, Scarb1, Patz1, Mdm2, Ttbk2, Taok2, Sulf1, Depdc5, Atg9a,
Map3k3, Lrrc75b, Parp16, Fzd10, Slc1a3, Nr1d1, Rasl10b, Xylt2, Lrp5, Dstyk, Chst14, Blmh, Crlf1, Slc27a4, Fpgt, Matn4, Slc6a6, Marchf2, ZNF646, Cyb561a3, Tyk2, Ank, Epb41, Adcy9, Ifnar1,
Gadd45a, Rab3d, Lrrc20, Git1, Xpo1, Sh3pxd2b, St3gal2, Alg10, Pdgfra, Atp8a2, Castor2, Nynrin, Atp2c1, Nipal3, Sult4a1, Astn1, Ppm1b, Cpxm1, Nek9, Mark4, Krabd3, Ttc23, Dbp, Ifngr1, Csnk1d,
Bmp1, Steap3, Pdzd7, Aftph, Btg1, Foxo1, Dym, Txnip, Fam20c, Dclk2, Tmem255a, Mypop, Maz, Ppp2r2c, Prxl2a, Htatip2, Tab2, Atf5, Dag1, Ccdc88c, Tpbgl, Mia3, Tmem151b, Kcns3, Xpa,
Aldh5a1, Eef1a2, Capn1, Sympk, Lynx1, Hyal1, Grin3a, Tmem179, Zfp287, Il6ra, Klf13, Zfp385b, Mdga1, Chka, Ndrg4, Htra1, Fbxo42, Galnt2, Bnip3, Pgrmc1, Mip, Zhx3, Lrp3, Celsr1, Scara3,
Camsap1, Phyhipl, Cdkn2b, Atoh8, Sds, Numa1, Smpdl3a, Pi4kb, Gas7, Fam53b, Glis2, Bcl6, Nxpe4, Angpt1, Abca7, Akap10, Grik3, Ehmt2, Tm7sf3, Gns, Eif4ebp2, Sack1h, Dpysl5, Auts2, Slc8b1,
Ube2h, Zmiz2, Galr2, Slc38a1, Nrp1, Tbkbp1, Asphd2, Cacna2d2, Hapln4, Impdh1, Fbxo41, Xpc, Tafazzin, Tmem132a, Hgf, Tmie, Actr5, Gdpd2, Ulk1, AU040320, Ncstn, B3galnt2, Rgma, Nrxn2, Rtn2,
Lrp11, R3hcc1l, Zfr2, Hexim1, Canx, Elmo3, Dnajb13, Ezh1, Ube2e2, Tmem50a, Myrf, Cry2, Adora1, Gabre, Eif4b, Evc, Ptpru, Trim13, Scn4b, Tbc1d8, Ifnar2, Bbc3, Smo, Plce1, Ddit3,
Nptx1, Srgap3, Apbb2, Plekhg5, Bicral, Igsf3, Cpz, Zfp385a, Vit, Lrrn2, Mgat3, Uba2, Mmp11, Sh3rf3, Gls, Dync1h1, Espn, ZNF566, Large1, Avl9, Zbtb14, Cox6b2, Evi5, Tmem164, Pon2,
Ypel4, Sel1l3, Nlgn2, Per3, Atp1a1, Poglut2, Hexb, Siae, Wnt6, Disp3, Lrrc61, Pld3, Gabbr1, Stim1, Fam171a2, Slc27a1, Zfp516, Mmp14, Syt11, Mul1, Coq8a, Ctso, Rftn2, Exd2, Dennd1a,
Megf8, Cd109, Wnt5a, Chst7, Rgs9, Pcdhga4, Sema4d, Nr2c2, Pik3ca, Oga, Trib3, Lgr4, Itm2b, Mfn1, Grm7, Gpr137b, Wbp1l, Lipa, Slc25a17, Pacc1, Npc1, Atp1a3, Dexi, Caskin1, Rbms2,
Phaf1, Abca2, Arrdc3, Col4a6, Brd1, Zfp661, Hsdl1, Ambra1, Gldc, Sema4c, Pmel, Mbtd1, Sox9, Dcaf4, Zbtb4, Mturn, Rnf13, Heca, Lrrc45, Tmx4, Rhbdl3, Camk2n1, Hgsnat, Snx21, Cemip2,
Prrx1, Mcat, Lpin1, Igf2r, Gramd1b, Crispld2, Slc6a9, Matn2, Wiz, Atp1b1, Ccser2, Lifr, Tcp11l2, Mfge8, Sybu, Nwd1, Nim1k, Lrrc28, Gna12, Rcsd1, Hdac11, Klhl36, Tmem8b, Kif5c, Ccn2,
Sspn, Hdac6, Tmem178b, Retreg3, Clip4, Tbx2, Creg1, Maml3, Pdk4, Foxp4, Nfic, Fhip2b, Slc44a2, Gpr153, Dlg5, Rnf19a, Nfs1, Pnrc1, Mr1, Jak2, Uhrf2, Nicn1, Naa80, Adarb1, Clcn4,
Tmem43, Ptcd1, Stom, Slc19a2, Fuca2, Rin2, Mfsd8, Fxyd6, Slc8a1, Gfra4, Dnajc1, Lgals3bp, Atp1b2, Acp2, Sil1, Irs2, Kifc2, Xpr1, Cpt1a, Tob2, Ostm1, Sel1l, Slc41a1, Sdc1, Rps6ka5,
Ubl3, Hectd4, Epn2, Kdm2a, Kdm3a, Zfp365, Plppr4, Dhrs7, Wdtc1, Rida, Smg6, Slc7a11, Ppp3ca, Scn3b, Lmbrd1, Adam23, Zfp260, Bcl9, Trappc10, Pitpnm2, Mtus1, Frmd8, Hsd17b11, Panx2, Ttyh1, Map4k4,
Jdp2, Spef1, Neurl2, Kif1a, Uggt1, Wdr91, Tbc1d9b, Ctsc, Syt9, Slc25a23, Zbtb40, Atp13a1, Clpb, Mapk8ip2, Unc5c, Gcnt4, Slc18a3, Pbxip1, Fbh1, Klhl8, Ip6k1, Cux1, Zc3h7b, Cep97, Itga2,
Extl3, Kif3c, Zfp14, Zfp93, Ipo8, Irgq, Pcnx1, Dlg4, Sdk1, Cpe, Pcyox1, Wdr45, Prdm2, Slc25a18, Irx5, Pik3ip1, Slc39a14, Calhm5, Tef, Tspan7, Slc38a6, Ppt1, Fam53c, Trmt2b, Kremen1,
Chic2, Slc22a5, Tmem132c, Amph, Tsc22d1, Ndst1, Alg2, Robo2, Agrn, Fam20a, Tmem119, Mfap3l, Arhgap20, Ogdhl, Enpp5, Slc43a2, Sbk3, Leprot, Usp35, Ccpg1, Qsox1, Naga, Ppip5k1, Prpf40b, Btd,
Slc2a12, Sesn2, Sulf2, Hdlbp, Ptbp2, Acsl5, Celsr2, Spock2, Mob3b, Slc38a12, Tspoap1, Slc66a3, Mapk10, Cercam, Slc25a12, Eps15, Pacsin1, Inpp5e, Cep170b, Fam114a1, Ccdc163, Chchd5, Rap1gap, Pdgfc, Ppm1d,
Garem2, Dnai2, Polr3gl, Atraid, Gprc5b, Aldh18a1, Kif21a, Vcam1, Mau2, Tap1, Ccng2, Ints3, Tle2, G6pdx, Txndc16, Fbxl4, Pik3r4, Dnajc28, C8g, Slc25a36, Camk2b, Bicdl1, Gclm, Adgrl3, Nlgn1,
Vgll4, Gab1, P2rx4, Plekhg1, Tmed4, Pgr, Muc1, Scarb2, Zfp128, Zfp608, Gramd2b, Zdhhc24, Hcn2, Nat8l, Mink1, Rbm10, Tmem181a, Shisa9, Susd4, Cadps2, Mctp1, Podxl2, Invs, Btg2, Dpyd,
Selenon, Gga3, Abcb10, Ramp1, Rfesd, Tnfrsf25, Pou3f3, Peli2, Vamp1, Negr1, Snrnp48, Lpl, Hmg20a, Scn1b, Glg1, Rnf146, Ticam1, Kbtbd2, Chst11, Serpini1, Marf1, Fndc1, Mtdh, Cacna2d3, Rspry1,
Slc9a7, Gpr108, Fam117b, Abhd6, Angel1, Mxi1, Cntnap1, Jph4, Agpat4, Serinc3, Sun2, Adcy2, Ppm1l, Map2k5, Man1a, Peli3, Kctd1, Cyp19a1, Kcnq3, Hacd3, Lrrc4b, Adamtsl3, Hook2, Arsb, Slc6a8,
Arhgef4, Nrcam, Dbndd1, Epop, Spata18, Tmem87a, Lman2l, Csad, H1f0, Thsd7a, Oplah, Kif1b, Ephb1, App, Osgin1, Fbrsl1, Sema5a, Map3k19, Fkbp9, Ube3b, Iqsec1, Irf2bp2, Catsperg2, Rsf1, Psen1,
Usp22, Rita1, Mrgpre, Eya2, Kif5a, Rai2, Foxa1, Bsdc1, Il1rap, Stard10, Dlg1, Slc9d1, Rab3a, Gtpbp2, Dpagt1, Ttc22, Rab40c, Tti1, ZNF777, Sorl1, Mknk2, Zfpm1, Lrig1, B4galnt1, Zc3h10,
Tmtc1, Ndor1, Ltk, Itpr2, Slc38a2, Pced1b, Ormdl3, Hinfp, Sord, Ip6k3, Vars2, Stx1b, Itgb1, Pgap6, Slc35b2, Itm2a, Mepce, Tapt1, Pld2, Zfp652, Astn2, Chd3, Cd320, Gpnmb, Fam193a,
Ift140, Pou3f2, Limd1, Spast, Arsa, Rtbdn, Prdm16, Alkbh5, Arsg, KIAA0930, Mapk4, Pan2, Rdh14, Lratd1, Ypel1, Cyp4v3, Pros1, Camsap3, Qser1, Ankrd13b, Efr3a, Tbc1d24, Cdh22, Pofut1, Kazald1, Prom1,
Ski, Rab6b, Pdzrn3, Slc37a2, Retreg2, Desi1, Gfra1, Pcdhgb4, Ctnna2, Klhl7, Fam76b, Maco1, Lix1, FTL, Phldb3, Clcn3, Rnf208, Pigs, Wipi1, Dop1b, Gmnn, Ephb6, Id3, Sez6, Cdh2,
Gid4, Bri3bp, Amigo1, Arrb1, Mmp15, Cebpa, En2, Rfxap, Dennd5a, Igf2bp2, Npr2, Enpp4, Smim45, Reps1, Zfp746, Kiz, Kdm4b, Plxdc2, Shisa2, Tm9sf4, Zfyve9, Usp20, Sema6b, Rasgef1b, Cadm1,
Pigv, Prdm8, Susd6, Slc12a6, Cacna1h, Mllt6, Bltp2, Ndrg2, Sparc, Srcin1, Kcnd1, Zbtb43, Fam149a, Mgat4b, Synrg, Abr, Arhgap4, Gdpgp1, Tmem127, Slc22a17, Zkscan17, Zbed3, Phf21a, Tmem158, Ralgps1,
Slc1a4, Otog, Gpr162, Zfp526, Ltbp3, Rxra, Armcx4, Edc3, Cpeb1, Tril, Tifa, Tmem115, Klf15, Clec16a, Laptm4b, Pced1a, Shroom1, Wnt4, Arhgap35, Nck2, Tgfbr3, Aaas, Add3, Nudt16, Trim32,
Syngap1, Drosha, Pgap1, Fam193b, Thrb, Herpud1, Adam17, Pkd2, Il6st, Mast2, Tecpr1, Gal3st3, Atl1, Rhou, Epb41l1, Nbl1, Zfp592, Plekhm1, Maneal, Lmbr1l, Septin3, Nptxr, Cdk19, Golph3l, Kcnb1, Fat3,
Reep1, Cspg4, Dzip1, Abcc4, Pigb, Ago1, C1galt1c1, Kitl, Tcn2, Clptm1, Ndnf, Lrig2, ZNF444, Aplp2, Rnf216, Mon1b, Cd99l2, Pygb, Wdsub1, Sgsm2, Fkbp14, Anapc2, Ptpra, Amz2, Ctsf,
Vsig10, Gabarapl1, Tmem86a, Tle6, Frmpd3, Matk, Ldlrap1, Pcdh1, Diras2, Ap3b1, Ecpas, Kcna6, Hmgn2, Vps41, Vmac, Plod2, Lingo3, Ifrd1, Irf2bpl, Fzd1, Zfp319, SLX1A, Syn2, Nova2, Dgkk,
Fbxl19, Slitrk5, Olfml2a, Osgin2, Cldn3, Zscan25, Fam3a, Ephb4, Sgcb, Rnf122, Fnbp1l, Ulk2, Rnf149, Dhx40, Phkg2, Psen2, Mafb, Ccni, Ctsl, St7l, Slc7a2, Aplp1, Edil3, R3hdm2, Clstn3,
Slc49a3, Sft2d2, Lrrn1, Pdcd4, Sorcs1, Msl1, Tshr, Gpam, Tjp3, N4bp1, Itgb5, Antxr1, Dnajc18, Itfg1, Fam133b, Cyth1, Pabpc1, Ccng1, Sidt2, Ptprd, Carmil3, Gpaa1, Wdcp, Fnbp1, Zfyve1

Down-regulated or lower (1390):
Aamp, Aard, Aarsd1, Abcf2, Abhd10, Acbd7, Acod1, Acot9, Acox1, Acsbg1, Acta1, Acta2, Actb, Actg1, Actg2, Actl6a, Actn1, Actr10, Actr1b, Actr3, Acy3, Adamts5, Adamts1, Adamts8, Adh5, Adm,
Adsl, Adss2, Aen, Aga, Agfg2, Agtpbp1, Ahcyl1, Aifm1, Aimp2, Ak2, Ak3, Ak6, Akap5, Akr1b1, Aktip, Aldh3b1, Alkbh1, Alkbh7, Alyref, Amotl2, Anapc13, Anapc15, Angpt4, Angptl7, Anln,
Anp32a, Anp32b, Anp32e, Anxa1, Anxa2, Anxa3, Anxa5, Anxa6, Aopep, Apln, Apoo, Arf4, Arfgap2, Arfip1, Arglu1, Arhgap18, Arhgap22, Arhgap23, Arhgdig, Arl2, Arln, Armc3, Armc9, Arpc2, Arpc4,
Arsi, Dok1, Arvcf, As3mt, Asf1b, Ate1, Atic, Atp5f1a, Atp5f1b, Atp5f1c, Atp5f1d, Atp5f1e, Atp5if1, Atp5mc1, Atp5mc3, Atp5me, Atp5mg, Atp5mj, Atp5mk, Atp5pb, Atp5pd, Atp5pf, Atp5po, Atp6v0a2, Atp6v1c1,
Atp6v1d, Atp6v1e1, Atp6v1f, Atp6v1g1, Atxn10, Aurkaip1, Aurkb, Axin2, Azin1, Azin2, B4galt5, B9d1, Babam2, Bambi, Banf1, Basp1, Baz1a, Bcar1, Bcas2, Bex2, Bex3, Bid, Blacat1, Blvra, Bnip2,
Bola3, Borcs7, Bphl, Bpnt1, Brca1, Brix1, Brms1l, Btbd10, Btf3, Btf3l4, Bub1b, Bub3, Bysl, C1qbp, Cabyr, Cacybp, Cadm4, Cald1, Camk1, Camk2g, Camkk2, Capn2, Caprin1, Capza1, Capza2,
Carns1, Casp8, Casq1, Catip, Cav1, Cavin1, Cavin2, Cavin3, Cbx1, Cbx5, Ccdc102a, Ccdc12, Ccdc59, Ccdc86, Cchcr1, Ccl2, Ccl20, Ccn3, Ccn4, Ccn5, Ccna2, Ccnb1, Ccnb2, Ccnd1, Ccnd3,
Ccne1, Ccnh, Ccs, Cct3, Cct5, Cct6a, Cct7, Cct8, Cd248, Cd34, Cdc20, Cdc23, Cdc34, Cdc42, Cdc42ep1, Cdc42ep3, Cdc42se1, Cdc45, Cdc6, Cdca3, Cdca5, Cdca7, Cdca8, Cdh26, Cdh3,
Cdk1, Cdk15, Cdk18, Cdk2, Cdk4, Cdk6, Cdkn2c, Cdt1, Cend1, Cenpa, Cenpf, Cenpm, Cenpt, Cep15, Cep41, Cep55, Cetn3, Cfap298, Cfap36, Cfap45, Cfap52, Cfl1, Cfl2, Chaf1a, Chaf1b,
Chchd1, Chchd2, Chchd3, Chchd6, Chkb, Chmp2a, Chmp3, Chmp5, Chst8, Chtop, Churc1, Ciao2b, Ciapin1, Ckap2l, Cks1b, Clba1, Clcf1, Clic1, Clic4, Clspn, Cltb, Cmtm3, Cnbp, Cndp2, Cnih4,
Cnn1, Cnn2, Cnn3, Cntf, Cntrob, Coa6, Cobl, Cog4, Cops3, Cops5, Cops7a, Cops8, Coq10b, Coq6, Coq7, Coro1c, Cox18, Cox4i1, Cox5a, Cox5b, Cox6a1, Cox6b1, Cox6c, Cox7a1, Cox7a2,
Cox7b, Cox7c, Coxfa4, Cplx2, Cpsf2, Crct1, Creb3, Crebzf, Crnkl1, Cryab, Cryzl1, Cspp1, Csrp1, Cst6, Cstb, Cstf2, Ctf1, Ctnna1, Ctnnb1, Ctps1, Cttn, Ctu2, Cuedc1, Cuta, Cux2,
Cwc15, Cwc27, Cyb5b, Czib, Dars1, Daw1, Daxx, Dbf4, Dbi, Dbn1, Dbnl, Dcps, Dctd, Ddah1, Ddt, Ddx1, Ddx18, Ddx21, Ddx24, Ddx39a, Ddx39b, Ddx42, Ddx46, Ddx54, Ddx56,
Dennd2b, Dhfr, Dhps, Dhrs1, Dhx37, Dhx9, Dis3, Dkc1, Dlg3, Dlgap5, Dlk2, Dlst, Dlx1, Dnai4, Dnajb5, Dnajc11, Dnajc15, Dnajc21, Dnajc5, Dnajc8, Dnajc9, Dnmt1, Dnph1, Dolpp1, Dph6,
Drap1, Dsg2, Dstn, Dtl, Dtymk, Dus3l, Dusp14, Dusp18, Dusp3, Dut, Dync2li1, Dynll1, E2f8, Eapp, Ears2, Ebna1bp2, Eci1, Ecscr, Ecsit, Ect2, Eed, Eef1b2, Eef1e1, Eef1g, Efemp2,
Ehd1, Ehd2, Ehd4, Eif1ax, Eif2s1, EIF2S3, Eif3g, Eif4a1, Eif4a3, Eif4e, Eif4g1, Eif5a, Eif6, Elavl1, Elob, Eloc, Elp6, Emc2, Emc8, Emd, Endou, Eno4, Eny2, Epb41l2, Epha2,
Ephx2, Epm2aip1, Erg28, Ergic1, Erh, Errfi1, Esyt1, Etf1, Etfa, Etv3l, Ewsr1, Exo1, Exoc1, Exoc3, Exosc10, Exosc2, Exosc3, Exosc8, Exosc9, F13a1, F2r, F2rl1, Fabp5, Fabp7, Fahd1,
Fam107a, Fam111a, Fam162a, Fam204a, Fam43a, Fam50a, Fanci, Farsa, Fbl, Fbxo36, Fbxo9, Fdft1, Fdps, Fermt2, Ferry3, Fez2, Fgd3, Fgf1, Fgfbp3, fh, Fhl2, Fhod1, Filip1l, Fip1l1, Fis1,
Fkbp1a, Fkbp3, Fmo2, Foxm1, Foxs1, Fpgs, Fscn1, Ftsj3, Fus, Fxyd1, G3bp1, Gale, Galnt11, Gap43, Gapdh, Garnl3, Gart, Gask1b, Gba1, Gcat, Gcsh, Rgs16, Gdf6, Get3, Gfm1,
Gid8, Gins1, Glrx2, Glul, Cycs, Gng12, Gnl2, Gnl3, Gnl3l, Gnpda1, Gpatch4, Gpcpd1, Gpn1, Gpx1, Grpel1, Gspt1, Gtf2f1, Gtf3c6, H1f4, H3-3A, H3-3B, H3c13, Hacd1, Hars1, Hat1,
Haus7, Haus8, Hbegf, Hccs, Hdac1, Hdac2, Hdgfl2, Hdhd2, Heatr1, Heatr3, Hells, Hemk2, Henmt1, Higd1a, Hint2, Hirip3, Hk2, Hmbs, Hmga2, Hmgb1, Hmmr, Hnrnpa1, Hnrnpa2b1, Hnrnpa3, Hnrnpab,
Hnrnpc, Hnrnpd, Hnrnpdl, Hnrnpf, Hnrnph1, Hnrnph2, Hnrnpk, Hnrnpm, Hnrnpu, Hoatz, Hopx, Hoxa11, Hs3st2, Hsbp1, Hsd17b7, Hsp90aa1, Hspa4, Hspa8, Hspa9, Hspb1, Hspbp1, Hspd1, Hspe1, Hsph1, Htra2,
Iah1, Idh3a, Idh3b, Idh3g, Idi1, Iffo2, Ift27, Ift43, Igfbp2, Igfbp3, Igfbp5, Ik, Il1b, Il22ra2, Il9r, Ilf2, Ilk, Imp4, Inafm2, Incenp, Ino80c, Insc, Intu, Ipo9, Iqgap3,
Irag1, Isca2, Isg15, Itpa, Jagn1, Jmjd4, Jmjd6, Kank4, Kars1, Kcne5, Kcnip3, Kcnk10, Kcnk13, Kctd10, Kctd16, Kdr, Khdrbs1, Kif20a, Kif20b, Kif22, Kif23, Kif2c, KIF4A, Kifc3, Klhdc7a,
Klhl23, Knl1, Knstrn, Kntc1, Kpna2, Kpnb1, Krt19, Lage3, Lamc2, Lamtor1, Lamtor3, Lap3, Larp7, Las1l, Lasp1, Ldhb, Ldlr, Leng1, Leo1, Lgals1, Lhfpl1, Lig1, Lima1, Lims2, Llgl2,
Lmna, Lmo4, Lmo7, Lmod1, Lonp2, Lpcat2, Lrp2, Lrrc23, Lrrc32, Lrrc42, Lrrc59, Lrrfip1, Lrrn4cl, Lrtm2, Lsg1, Lsm3, Lsm4, Lsm5, Lsm6, Lsm8, Ltv1, Luc7l, Lyar, Lypd1, Lyrm2,
M6pr, Macroh2a2, Mad2l2, Maea, Maff, Mafk, Maged1, Maged2, Mageh1, Magohb, Mal2, Mapk11, Mapre1, Mbd3, Mccc1, Mcee, Mcm10, Mcm2, Mcm3, Mcm4, Mcm5, Mcm6, Mcm7, Mcrs1, Mcts1,
Mcts2, Me2, Mecr, Med11, Med27, Med29, Meiob, Melk, Memo1, Metap2, Mettl1, Mettl16, Mfsd2a, Mical2, Micall2, Micos10, Mindy3, Misp3, Mki67, Mmab, Mmut, Mns1, Morf4l2, Mpc1, Mpdu1,
Pfn2, Mphosph10, Mpv17l2, Mrm3, Mrpl11, Mrpl12, Mrpl17, Mrpl20, Mrpl21, Mrpl24, Mrpl36, Mrpl38, Mrpl39, Mrpl46, Mrpl48, Mrpl53, Mrpl54, Mrpl55, Mrpl57, Mrpl58, Mrps10, Mrps14, Mrps16, Mrps17, Mrps18b,
Mrps18c, Mrps22, Mrps34, Mrps28, Mrps6, Mrto4, Msmo1, Msmp, Msn, Msra, Msrb1, Msto1, Mta2, Mtap, Mtch2, Mthfd1, Mtln, Mtr, Mvp, Mxd3, Myadm, Myef2, Myh10, Myh15, Myh8,
Myl6, Myl9, Myo1c, Nmi, Myof, Nabp2, Naca, Naf1, Nagk, Nap1l4, Nasp, Nbn, Ncaph, Ncbp2, Ndc80, Ndufa1, Ndufa11, Ndufa3, Ndufa5, Ndufa9, Ndufab1, Ndufb1, Ndufb10, Ndufb2, Ndufb3, Ndufb4,
Ndufb5, Ndufb6, Ndufb7, Ndufb8, Ndufs1, Ndufs3, Ndufs4, Ndufs5, Ndufs8, Nectin2, Nek2, Nek6, Nes, Nexn, Nfkbib, Nfkbie, Nfu1, Nfyc, Ngrn, Nherf1, Nhp2, Nifk, Nmd3, Nmt2, Myc,
Nol7, Nolc1, Nop10, Nop2, Nop56, Nop58, Nop9, Npm1, Npm3, Npnt, Npr3, Npvf, Nr1h4, Sf1, Nsdhl, Nsl1, Nsmce1, Nsmce2, Nsun2, Nuak1, Nucks1, Nucleolin, Nudc, Nudcd1, Nuf2,
Nup107, Nup35, Nup85, Nup88, Nup93, Nusap1, Oaz1, Ogdh, Olig1, Orc1, Orc4, Orc6, Oscp1, Otub1, Oxct1, P2ry2, Pa2g4, Pafah2, Pak1ip1, Pak4, Palld, Park7, Parl, Parp3, Parva,
Pask, Patj, Pbk, Pcbp1, Pcbp4, Pclaf, Pcna, Pcolce, Pcp4l1, Pdap1, Pdcd2, Pdcl3, Pde1a, Pdgfb, Pdlim1, Pdlim2, Pdlim5, Pdlim7, Pdrg1, Pdzd11, Pebp1, Pepd, Pet100, Pex19, Pex39,
Pfdn1, Pfdn2, Pfn1, Pgam1, Pgk1, Pgm1, Pgm3, Phgdh, Phldb1, Phpt1, Phykpl, Picalm, Pierce1, Pimreg, Pin1, Pinx1, Pip4k2a, Pip4p2, Pitpna, Pkn3, Plaur, Plcd4, Plcxd1, Plekha7, Plekhg2,
Plekhg3, Plin4, Plk1, Plpbp, Plpp1, Plscr2, Pmf1, Pmpca, Pno1, Pnpt1, Pofut2, Pola1, Pole, Pole3, Pole4, Rpa2, Polr1e, Polr2k, Polr2l, Polr3b, Pomgnt1, Pomp, Pop4, Pop7, Ppa1,
Ppan, Ppia, Ppie, Ppil1, Ppm1g, Ppp1ca, Ppp1r11, Ppp1r17, Ppp1r21, Ppp1r3f, Ppp5c, Pprc1, Prc1, Prdx3, Prdx5, Prelid3b, Prepl, Prim2, Prkd1, Prmt1, Prmt3, Prmt7, Prodh, Prpf3, Prpf38b,
Prpf8, Prps1, Prr11, Prr5, Prss23, Psat1, Psma2, Psma6, Psma7, Psmb10, Psmb2, Psmb5, Psmb6, Psmb7, Psmc3ip, Psmc4, Psmd14, Psmd6, Psmd8, Pspc1, Pstpip1, Ptcd3, Pter, Ptges3l, Ptgr2,
Ptpmt1, Ptrh1, Puf60, Pum3, Pycr2, Pycr3, Pyurf, Qdpr, Rab11a, Rab1a, Rab20, Rab2a, Rab5c, Rab7, Rac1, Rad51ap1, Rad51c, Ranbp1, Rangap1, Rap1a, Rars1, Rasef, Rasgrp3, Rbbp4, Rbbp7,
Rbbp8, Rbfox2, Rbm25, Rbm3, Rbm8a, Rbx1, Rcan2, Rcbtb2, Reep5, Rep15, Rexo2, Rgs8, Rheb, Rhoc, Rhoj, Rin1, Riok1, Rlbp1, Rnaseh1, Rnd1, Rnd3, Rnf4, Rnf5, Rnft2, Rnpep,
Romo1, Rpa1, Rpap3, Rpf2, Rpl13, Rpl13a, Rpl18, Rpl19, Rpl22, Rpl26, Rpl27, Rpl27a, Rpl30, Rpl35, Rpl35a, Rpl36al, Rpl39, Rpl4, Rpl5, Rpl9, Rplp1, Rplp2, Rps11, Rps15a, Rps17,
Rps21, Rps25, Rps27l, Rps28, Rras2, Rrm1, Rrm2, Rrp15, Rrp8, Rrs1, Rsl1d1, Rsph1, Rsrc2, Rsu1, Rtca, Rtn4ip1, Ruvbl1, Ruvbl2, S100a10, S100a11, S100a13, S100a16, S100a4, S100a6, S1pr2,
Sae1, Samhd1, Sap18, Sars2, Sbspon, Scfd1, Scrn1, Scrn2, Sdha, Sdhb, Sdhc, Sec13, Sec61b, Sec61g, Selp, Sem1, Sema3b, Sema7a, Septin11, Septin4, Septin7, Septin9, Serbp1, Serf2, Serp2,
Serpinb5, Serpine1, Set, Sf3b4, Sf3b6, Sfpq, Sfr1, Sgo1, Sh3bgr, Sh3bgrl3, Shcbp1, Shh, Shmt1, Sipa1, Skic8, Slc10a3, Slc12a8, Slc1a6, Slc20a1, Slc22a14, Slc24a3, Slc25a22, Slc25a3, Slc25a33, Slc25a37,
Slc25a38, Slc25a4, Slc25a5, Slc2a9, Slc35b1, Slc43a3, Slc5a8, Slc66a2, Slc6a7, Smarca4, Smarcb1, Smarce1, Smc1a, Smc2, Smc4, Smdt1, Smndc1, Smpd3, Smtn, Smu1, Snap47, Snrnp27, Snrnp35, Snrnp70, Snrpa,
Snrpa1, Snrpd1, Snrpd2, Snrpd3, Snrpe, Snrpf, Snu13, Snx17, Snx3, Sorbs3, Sox7, Spa17, Spaca9, Spag7, Spata20, Spc24, Spcs1, Speg, Spg21, Spg7, Spmip11, Spred3, Spry1, Spryd7, Spta1,
Sptlc2, Srf, Sri, Srm, Srp14, Srpk1, Srrt, Srsf1, Srsf11, Srsf2, Srsf3, Srsf6, Srsf7, Ssb, Ssr2, Ssu72, St14, Stard4, Stip1, Stk40, Stmn1, Stmn2, Stum, Stx8, Styk1,
Styxl2, Sub1, Sucla2, Suclg1, Suclg2, Sult1a1, Sumo1, Suox, Svop, Swi5, Syde1, Sync, Synpo2l, Tacc3, Taf15, Taf9b, Tagln, Tagln2, Tardbp, Tars1, Tars2, Tasp1, Tatdn2, Tbcb, Tbce,
Tceal3, Tceal5, Tceal8, Tceal9, Tcf19, Tcf7, Tchh, Tcp1, Tdg, Tdrp, Tent5b, Tgfb1i1, Thbs1, Thg1l, Thoc2, Thoc3, Thumpd3, Thyn1, Tigar, Timeless, Timm10b, Timm17a, Tinagl1, Tk1, Tln1,
Tmed1, Tmem147, Tmem150a, Tmem171, Tmem37, Tmem80, Tmpo, Tmsb4x, Tnfaip1, Tnfrsf11b, Tnfrsf12a, Tnfsf18, Tomm20, Tomm40, Tomm7, Top2a, Tpm1, Tpm2, Tpm3, Tpm4, Tpx2, Tra2a, Tra2b, Traf3ip2, Tram2,
Trappc2, Trappc2l, Trappc4, Trex1, Triobp, Trip13, Trmt10a, Trmt2a, Trmt6, Trmt61a, Trp53, Trp53inp2, Trpm1, Trpm5, Trub2, Tsacc, Tsen15, Tsn, Tsnax, Tspan9, Tspyl2, Tsr1, Tsr2, Tssc4, Tssk4,
Ttc32, Tuba1a, Tuba1b, Tuba1c, Tubb2a, Tubb4a, Tubb4b, Tubb6, Tuft1, Tut1, Twf1, Txndc9, Txnl1, Txnrd3, Tyms, U2af1, U2af2, Ube2c, Ube2d3, Ube2n, Ubxn4, Ubxn8, Ufd1, Ufm1, Uhrf1,
Ulbp1, Umps, Upp1, Uqcc2, Uqcr11, Uqcrb, Uqcrc2, Uqcrh, Uqcrq, Uros, Usp46, Usp5, Utp11, Utp23, Uxs1, Uxt, Vamp2, Vapa, Vapb, Vasp, Vat1l, Vcl, Vcp, Vdac2, Vdr,
Vgll3, Vps26a, Vps26c, Vps28, Vps29, Vps45, Vwa1, Vwf, Vxn, Wdr1, Wdr12, Wdr35, Wdr36, Wdr46, Wdr5b, Wdr62, Wdr74, Wdr75, Wdr83os, Wsb2, Xpo5, Rad51, Ybx1, Ybx3, Yif1b,
Ywhab, Ywhae, Ywhag, Ywhaq, Ywhaz, Zbtb8os, Zfp207, Zfp326, Zfp422, Znhit6, Zscan30, Zwilch, Zyx
